Set: STAC
Species: Homo sapiens
Database: Harmonizome dataset LINCS L1000 CMAP CRISPR Knockout Consensus Signatures
Description: SH3 and cysteine rich domain.  (NCBI Entrez Gene Database, 6769)
Link: https://ncbi.nlm.nih.gov/gene/6769
Set type: gene perturbation
Association: gene-gene associations by differential expression of gene A following perturbation of gene B
Measurement: gene expression by L1000 assay

Increased expression (250):
CRYAB, TACSTD2, BHLHE41, GNAS, LTF, AQP3, KCNJ16, PERP, NRCAM, RBM34, IPO13, KRT19, TPD52L1, CYBA, KRT5, PDZK1IP1, TRIM29, MAP7, ASS1, CTSZ, ARHGEF12, KRT14, CNOT4, SLC4A4, PUF60,
DAB2, GLOD4, PLAAT3, NEFH, FABP7, AKR1C3, PCDH9, CASP10, ADM, SPRR3, MMP7, ZFP36L2, CALB1, YBX3, SPATA20, TIMM22, PRAME, TRIP6, BBOX1, PROM1, ZIC1, KRT17, UCP2, TCN1, KRT6B,
MGLL, ASRGL1, KRT6A, CEACAM1, NDRG1, DPP4, SLC2A5, CHEK2, PGGHG, IGFBP5, FOLR1, TUBA4A, PPP1R1A, CLDN10, HSPA1A, CX3CL1, SLC6A8, ALOX5, LRRN3, PTHLH, CX3CR1, S100A11, APOD, TM4SF1, TGFBR3,
CYP1B1, RALB, QDPR, GPRC5B, SIRPA, IFIT1, DEPTOR, ADAMTS1, SPOCK1, EPS8L2, ANXA1, AOC1, KRT7, ABCB1, ZEB2, TIMP4, ADAMTS5, CCN3, MAGEA3, CHGB, TNFSF10, KRT23, PGBD5, ALOX5AP, PFKP,
TFPI2, CARMIL1, VTCN1, STC1, SNCA, SLC7A5, ST14, RPS4Y1, HLA-DQA1, RCAN1, GRIA2, BTF3P11, PFKFB3, RNF128, RND3, CFI, OPHN1, GGT1, CSGALNACT1, BICC1, PLCL2, GALNT3, POSTN, HIP1R, CRYBG1,
ITGB4, MYL6B, TGFA, ARAP2, ATP1A2, SLC3A1, COL9A3, TNFRSF21, CDH6, POLR2D, BIN1, MAF, SFN, TNFAIP6, DOK5, LACTB2, PPM1H, ELF3, SERPINB5, ARG2, EPB41L1, OPTN, IL17RB, BPGM, GPX3,
MME, MT1X, G0S2, BMP7, GABRP, IGFBP6, BAG3, COLGALT2, PPP2R2B, RRAGC, CSRP2, P3H2, PLCB1, REG1A, EEF1A2, ANPEP, FABP5, PKM, ATP1B2, SMARCA2, PMEPA1, B4GALT5, SERPINB8, ANK2, PLIN2,
HSF1, FMO1, ANXA11, CASP2, YWHAE, PLEKHB1, HOMER3, DDX11, CDA, CACNA1D, SC5D, OLFM4, AKR1B1, BRINP1, DENND1B, FLRT3, TRPM3, LY6E, TADA2A, NRXN2, TARS1, MALL, FNDC3B, CXCL8, IFI16,
PRUNE2, TAX1BP3, GRIA1, GABRB1, DNAJC6, ATP1B3, EIF5B, TNNC1, DEFB1, PDE4DIP, S100B, PLTP, PYGM, SLC16A4, MAN1C1, INAVA, KLF11, FGFR3, PINK1, SELENOP, ACTC1, CXCL5, TMEM140, CXCL14, KRT18,
ALDH1A1, H2AC6, NPAS2, THEMIS2, HOXB7, CLDN7, ALDH8A1, GRINA, SERPINE2, STX3, H2BC5, ANGPTL4, POR, NIBAN1, TPSAB1, KLK10, PLXND1, MT1G, TAOK3, FBN2, ARHGAP32, PCSK5, HSPA6, GADD45A, SLCO4C1

Decreased expression (249):
GAPDH, USP7, DNAJA3, POLG2, ESR1, BCHE, PTK2, TOX3, MMP9, C7, ARG1, CCL19, DDHD2, LGALS13, ADH1B, THBS1, ASCL1, CXCL13, FABP4, ALCAM, RBM3, ADH1C, CLU, GCH1, CNN3,
CXCL9, BTG3, RAPSN, GALNT6, CR2, NAT1, TMEM14B, MICAL2, ERLIN2, FGFR1, FMO5, CD52, CLEC11A, MLPH, LTB, CDH11, UBL3, RUFY3, IARS2, SERPIND1, TFF3, RUFY2, RGS1, PLPBP, ENC1,
CCDC47, ACTL6A, PLAT, APOC1, PDIA3, ENPP1, FBXO5, BEX1, MS4A1, CPB2, CNN1, ADIRF, DET1, PCSK6, HAL, PLS3, TOB1, ETS2, ASPN, SF3B5, AGR2, BEX3, NUBPL, HNRNPA3, DSC1,
AMBP, FGL1, EMP2, RAD23B, CST6, JMJD6, RAP2A, SERPINB9, NUCKS1, COL11A1, PDE8A, TOM1L1, CEBPA, PBK, AOPEP, CACNA2D2, E2F8, PID1, SHCBP1, CYP4B1, DAP, SCP2, ANXA6, LSM1, PHTF2,
FXYD6, UGT2B17, GLTP, TIMP3, ZBED8, GZMK, NIP7, RGS13, POLR3G, SLC25A15, PLEKHF2, BCL2A1, VKORC1, RPN2, PDGFRL, LRRFIP1, ERI2, KLHL23, C4BPA, SERPINF1, GSTO1, SCAF4, TCEAL9, POU2AF1, MYH10,
DYNLT1, NUP58, PTGER3, LCE2B, NUP43, RPA3, UGT2B15, ADAMDEC1, SRD5A1, NUPR1, MAGT1, TMEM204, AQP9, SLC39A8, ZDHHC6, COPS4, CYP2B6, RLIG1, CD40, ORC6, CYB5A, CDSN, BIRC3, SLC19A2, FMO3,
DTYMK, NAA15, AKR7A2, CLCA1, LANCL1, RPS5, SOCS5, ATP10D, CDK13, HELLS, TFR2, TIA1, POF1B, HSD17B6, LHFPL6, PLN, PIR, NDUFAB1, OSER1, KCNE4, CYFIP1, LONP2, HPGD, SERF2, SEC24D,
ESD, EIF1AX, RBL2, MAD2L1, LORICRIN, GNAO1, ORM1, CDCA4, SH3BGRL, BANK1, CFHR2, DBF4, ANXA9, CALML5, LRRC17, CD22, SLC27A5, FAM162A, CYP1A1, IGFBP2, SSBP2, NSL1, SNAP23, TARDBP, TMX1,
THAP12, CD27, DPYSL3, ZFP36L1, MFAP4, YEATS4, CD82, NKX2-1, ADH1A, BARD1, GSAP, MMP11, RPL29, TMED7, ITIH3, PRRC1, CLDND1, CALD1, SERPINC1, POLE2, CD3D, CD9, CTSH, AKR1C4, PRSS12,
ATG16L1, NEDD4, NTHL1, HPR, MYLIP, PTK7, ZBTB11, ANGEL2, SQLE, NUP54, SERP1, GEM, NPM3, KDM6A, DCPH1, SFTPD, ALG13, PPIB, HSD17B7, SPARCL1, ARL5A, PTGES, ATP6V1B2, ANKRA2
